Organism: Homo sapiens
Source: Harmonizome dataset Tahoe Therapeutics Tahoe 100M Perturbation Atlas
Set type: drug perturbation
Association: gene-drug perturbation associations by differential expression of gene following drug perturbation
Measurement: gene expression by RNA-seq

Increased expression (100):
- TRIO (trio Rho guanine nucleotide exchange factor)
- CADM1 (cell adhesion molecule 1)
- ATP13A3 (ATPase 13A3)
- NDRG1 (N-myc downstream regulated 1)
- COL6A3 (collagen type VI alpha 3 chain)
- TM4SF1 (transmembrane 4 L six family member 1)
- HSP90B1 (heat shock protein 90 beta family member 1)
- ARRDC3 (arrestin domain containing 3)
- MYH9 (myosin heavy chain 9)
- ZFAND3 (zinc finger AN1-type containing 3)
- SPOCK1 (SPARC (osteonectin), cwcv and kazal like domains proteoglycan 1)
- SPAG9 (sperm associated antigen 9)
- RASA2 (RAS p21 protein activator 2)
- FMNL2 (formin like 2)
- ANKRD11 (ankyrin repeat domain 11)
- ADAM17 (ADAM metallopeptidase domain 17)
- ZNF292 (zinc finger protein 292)
- NAMPT (nicotinamide phosphoribosyltransferase)
- ESYT2 (extended synaptotagmin 2)
- EEF2 (eukaryotic translation elongation factor 2)
- PTK2 (protein tyrosine kinase 2)
- MARCHF6 (membrane associated ring-CH-type finger 6)
- CANX (calnexin)
- TNIP1 (TNFAIP3 interacting protein 1)
- CAMTA1 (calmodulin binding transcription activator 1)
- SOD2 (superoxide dismutase 2)
- HSP90AB1 (heat shock protein 90 alpha family class B member 1)
- ADM (adrenomedullin)
- HIVEP2 (HIVEP zinc finger 2)
- RBPJ (recombination signal binding protein for immunoglobulin kappa J region)
- CALR (calreticulin)
- CCNY (cyclin Y)
- HNRNPA2B1 (heterogeneous nuclear ribonucleoprotein A2/B1)
- RLF (RLF zinc finger)
- GOLGA4 (golgin A4)
- TFG (trafficking from ER to golgi regulator)
- MRTFA (myocardin related transcription factor A)
- PPP1R15A (protein phosphatase 1 regulatory subunit 15A)
- SMAD3 (SMAD family member 3)
- RICTOR (RPTOR independent companion of MTOR complex 2)
- HNRNPA1 (heterogeneous nuclear ribonucleoprotein A1)
- RAB6A (RAB6A, member RAS oncogene family)
- FXR1 (FMR1 autosomal homolog 1)
- SQLE (squalene epoxidase)
- PPP2R2A (protein phosphatase 2 regulatory subunit Balpha)
- KMT2E (lysine methyltransferase 2E (inactive))
- HELZ (helicase with zinc finger)
- USP3 (ubiquitin specific peptidase 3)
- GANAB (glucosidase II alpha subunit)
- PDE8A (phosphodiesterase 8A)
- WAC (WW domain containing adaptor with coiled-coil)
- POSTN (periostin)
- YWHAQ (tyrosine 3-monooxygenase/tryptophan 5-monooxygenase activation protein theta)
- HNRNPU (heterogeneous nuclear ribonucleoprotein U)
- RAB1A (RAB1A, member RAS oncogene family)
- TSC22D2 (TSC22 domain family member 2)
- PABPC1 (poly(A) binding protein cytoplasmic 1)
- FOXJ3 (forkhead box J3)
- HIP1 (huntingtin interacting protein 1)
- PACSIN2 (protein kinase C and casein kinase substrate in neurons 2)
- SUCO (SUN domain containing ossification factor)
- ADAM9 (ADAM metallopeptidase domain 9)
- XPO1 (exportin 1)
- JARID2 (jumonji and AT-rich interaction domain containing 2)
- UBA6 (ubiquitin like modifier activating enzyme 6)
- P4HA1 (prolyl 4-hydroxylase subunit alpha 1)
- DYRK1A (dual specificity tyrosine phosphorylation regulated kinase 1A)
- UBR5 (ubiquitin protein ligase E3 component n-recognin 5)
- QKI (QKI, KH domain containing RNA binding)
- HNRNPH1 (heterogeneous nuclear ribonucleoprotein H1)
- ELF2 (E74 like ETS transcription factor 2)
- AZIN1 (antizyme inhibitor 1)
- PSME4 (proteasome activator subunit 4)
- ERO1A (endoplasmic reticulum oxidoreductase 1 alpha)
- OGA (O-GlcNAcase)
- NUP58 (nucleoporin 58)
- AKT3 (AKT serine/threonine kinase 3)
- TRA2A (transformer 2 alpha homolog)
- WSB1 (WD repeat and SOCS box containing 1)
- ZNF148 (zinc finger protein 148)
- PPME1 (protein phosphatase methylesterase 1)
- RYK (receptor like tyrosine kinase)
- RHEB (Ras homolog, mTORC1 binding)
- VEGFA (vascular endothelial growth factor A)
- KDM6A (lysine demethylase 6A)
- RAB2A (RAB2A, member RAS oncogene family)
- CCNL1 (cyclin L1)
- ELP2 (elongator acetyltransferase complex subunit 2)
- APP (amyloid beta precursor protein)
- NOP58 (NOP58 ribonucleoprotein)
- SRP54 (signal recognition particle 54)
- RBM39 (RNA binding motif protein 39)
- MATR3 (matrin 3)
- PCBP2 (poly(rC) binding protein 2)
- MLF1 (myeloid leukemia factor 1)
- GRID1 (glutamate ionotropic receptor delta type subunit 1)
- RNF19A (ring finger protein 19A, RBR E3 ubiquitin protein ligase)
- DIAPH1 (diaphanous related formin 1)
- TNPO3 (transportin 3)
- COLEC11 (collectin subfamily member 11)

Decreased expression (100):
IGFBP3, TIMP3, COL1A1, PSD3, GAPDH, ZBTB20, NKAIN3, FN1, CDH13, DPYD, HMGA2, ASPH, TMSB10, ADAMTS6, VIM, FBN1, GLIS3, EXT1, PLOD2, GBE1, TRPS1, DCBLD2, VCAN, CALD1, TPM4,
DST, ACTG1, TFPI, NAV1, SEMA5A, CNTN5, TGFBI, IL6ST, COL1A2, PAPPA, RBMS3, MARCKS, MAP1B, LOX, INHBA, ITGA2, MAGI2, ZFPM2, SERPINE1, SMYD3, ADAM12, EGR1, ATXN1, LTBP1, VCL,
ENO1, MAML2, F3, PDE3A, PDE4D, FOXP1, LPP, PIEZO2, MBNL1, IER3, NRP1, STC1, TENM3, VPS13B, OSMR, CLIC4, PARP14, SLC4A7, PRELID2, EBF1, SLC38A2, MICAL2, NREP, WWTR1, MT2A,
FRMD4A, BBS9, LOXL2, EDIL3, TPM1, PDLIM5, ATM, STAT1, HMCN1, ITPR2, ALCAM, SERPINE2, NAV3, COL5A1, EGFR, NALF1, COL6A1, PALLD, CPQ, CXCL8, EIF4G3, FTL, CALU, IMMP2L, PRSS23

Gene set: Pioglitazone_HS-578T
Pioglitazone perturbation in HS-578T cell line (Tahoe Therapeutics)
